Organism: Homo sapiens
Source: Enrichr library LINCS L1000 Chem Pert
Set type: genes differentially expressed after treatment with a drug or compound
Resource: https://clue.io/

Up-regulated or higher (95):
- ABCA1 (ATP binding cassette subfamily A member 1)
- ABCC3 (ATP binding cassette subfamily C member 3)
- ADAMTS1 (ADAM metallopeptidase with thrombospondin type 1 motif 1)
- ADGRG2 (adhesion G protein-coupled receptor G2)
- AGR2 (anterior gradient 2, protein disulphide isomerase family member)
- AKR1C1 (aldo-keto reductase family 1 member C1)
- AKR1C2 (aldo-keto reductase family 1 member C2)
- AMIGO2 (adhesion molecule with Ig like domain 2)
- ANKRD36B (ankyrin repeat domain 36B)
- ANXA4 (annexin A4)
- ATM (ATM serine/threonine kinase)
- ATP9A (ATPase phospholipid transporting 9A)
- BHLHE41 (basic helix-loop-helix family member e41)
- CCNG2 (cyclin G2)
- CDH11 (cadherin 11)
- CDIPT (CDP-diacylglycerol--inositol 3-phosphatidyltransferase)
- CDK19 (cyclin dependent kinase 19)
- CFI (complement factor I)
- CHMP4A (charged multivesicular body protein 4A)
- DDR1 (discoidin domain receptor tyrosine kinase 1)
- ETFB (electron transfer flavoprotein subunit beta)
- ETV1 (ETS variant transcription factor 1)
- FABP4 (fatty acid binding protein 4)
- FOXO4 (forkhead box O4)
- GAA (alpha glucosidase)
- GBP2 (guanylate binding protein 2)
- GPRC5B (G protein-coupled receptor class C group 5 member B)
- GPX3 (glutathione peroxidase 3)
- GRN (granulin precursor)
- GUSBP3 (GUSB pseudogene 3)
- GYG2 (glycogenin 2)
- HBP1 (HMG-box transcription factor 1)
- HLA-E (major histocompatibility complex, class I, E)
- ICAM1 (intercellular adhesion molecule 1)
- IFI27 (interferon alpha inducible protein 27)
- IGBP1 (immunoglobulin binding protein 1)
- IRS1 (insulin receptor substrate 1)
- ITGA3 (integrin subunit alpha 3)
- ITGB4 (integrin subunit beta 4)
- ITPR3 (inositol 1,4,5-trisphosphate receptor type 3)
- KIZ (kizuna centrosomal protein)
- KLHL24 (kelch like family member 24)
- KRT19 (keratin 19)
- LAMC2 (laminin subunit gamma 2)
- LDLR (low density lipoprotein receptor)
- LGALS3BP (galectin 3 binding protein)
- LUM (lumican)
- LXN (latexin)
- LYPD1 (LY6/PLAUR domain containing 1)
- MAFF (MAF bZIP transcription factor F)
- MAGED1 (MAGE family member D1)
- MAGED2 (MAGE family member D2)
- MARCHF8 (membrane associated ring-CH-type finger 8)
- ME1 (malic enzyme 1)
- MINDY1 (MINDY lysine 48 deubiquitinase 1)
- MMP1 (matrix metallopeptidase 1)
- MYRF (myelin regulatory factor)
- NPIPB3 (nuclear pore complex interacting protein family member B3)
- OLFML2A (olfactomedin like 2A)
- PBXIP1 (PBX homeobox interacting protein 1)
- PERP (p53 apoptosis effector related to PMP22)
- PLAAT3 (phospholipase A and acyltransferase 3)
- PLAT (plasminogen activator, tissue type)
- PNRC1 (proline rich nuclear receptor coactivator 1)
- POLD4 (DNA polymerase delta 4, accessory subunit)
- RALGDS (ral guanine nucleotide dissociation stimulator)
- RB1CC1 (RB1 inducible coiled-coil 1)
- RNASET2 (ribonuclease T2)
- RNF44 (ring finger protein 44)
- SAT1 (spermidine/spermine N1-acetyltransferase 1)
- SDCBP (syndecan binding protein)
- SELENOP (selenoprotein P)
- SERPINB1 (serpin family B member 1)
- SKAP2 (src kinase associated phosphoprotein 2)
- SLC67A1 (solute carrier family 67 member 1)
- SLPI (secretory leukocyte peptidase inhibitor)
- SOD2 (superoxide dismutase 2)
- SOX4 (SRY-box transcription factor 4)
- SPON1 (spondin 1)
- SQSTM1 (sequestosome 1)
- ST6GALNAC2 (ST6 N-acetylgalactosaminide alpha-2,6-sialyltransferase 2)
- SULT1A1 (sulfotransferase family 1A member 1)
- SULT1C2 (sulfotransferase family 1C member 2)
- SYNM (synemin)
- TGFBR2 (transforming growth factor beta receptor 2)
- TM4SF1 (transmembrane 4 L six family member 1)
- TNFSF10 (TNF superfamily member 10)
- TSPAN31 (tetraspanin 31)
- TUBA1A (tubulin alpha 1a)
- TXNIP (thioredoxin interacting protein)
- VAT1 (vesicle amine transport 1)
- VWF (von Willebrand factor)
- WDR45 (WD repeat domain 45)
- YPEL5 (yippee like 5)
- ZMIZ1 (zinc finger MIZ-type containing 1)

Down-regulated or lower (69):
ACAT2 AK4 ANPEP BRCA1 CALB1 CCNA2 CCND2 CCNE2 CD24 CDC25A CDC6 CDC7 COPS3 CTPS1 CYCS DBF4 DONSON DTL EIF5A EZH2 FANCI FEN1 FGFR3 GGH GINS1
GINS2 GPI GREM1 H4C3 ICMT IGFBP3 IGKC IL7R JMJD6 LMNB1 LRRC59 LTF MCM10 MCM3 MCM4 MCM5 MCM6 MMP9 MYBL1 MYBL2 MYCBP NAT1 NIBAN1 PAICS PCNA
PLOD2 PRPF4 RAD51 RANBP1 RFC2 RFC3 RFC4 RRM2 SKP2 SRM SUV39H1 TIGAR TMEM176A TMEM176B TMPO TRIP13 TUBG1 USP1 ZWINT

Gene list: LJP006 MDAMB231 24H-GSK-2126458-0.37
